Noscapine-570 mg/kg in CMC-Rat-Spleen-1d
Rattus norvegicus, Enrichr library DrugMatrix

Set type: genes differentially expressed in rat or human cells and tissues after a compound
Resource: https://ntp.niehs.nih.gov/drugmatrix/

Up-regulated or higher (310):
Acaa2 Acp5 Acta2 Adss2 Akr1b1 Akt1 Aldh3a2 Alox15 Ankrd13c Anxa5 Arf4 Arhgdib Arpc1b Atic Atp1b3 Atp5f1c Atp5mc2 Atp5pb Bcap31 Bpgm Bst1 Btbd1 Btf3 C17h6orf62-ps1 C1qb
C1qbp Calm2 Canx Cav1 Cavin1 Cblb Ccdc47 Ccl5 Ccl6 Ccni Ccz1 Cd36 Cd37 Cd48 Cd53 Cd63 Cd74 Cd8a Cdc25b Cdc42 Cdc50a Cdh1 Cept1 Cert1 Cfl1
Chchd3 Chtopl1 Churc1 Clcn1 Clta Cltc Cmpk1 Col4a1 Comt Copa Coro7 Cox5a Cp Cr1l Crlf3 Csrp1 Ctbp1 Ctla2a Ctsc Ctss Ctsz Cxcl10 Cycs Ddx6 Dek
Dennd5a Dnaja2 Dock8 Dsp Dstn Dusp7 Ece1 Eef1e1 Eef1g Efr3a Eif5b-ps1 Ets1 Evi2a Ewsr1 Fads1 Fbln5 Fbxl5 Fcmr Fech Fgl2 Fnbp4 Foxa3 Fth1 Gabarap Gbp2
Gclm Gdi2 Glod5 Glul Gpnmb Gspt1 Gsta2 Gypc Hck Hemgn Hfe Hipk1 Hmga2 Hmgb1 Hmox1 Hnrnpa1 Hnrnpf Hnrnpk Hp1bp3 Hprt1 Hsbp1 Hspa5 Hspe1 Idh3g Ifit1
Ifngr1 Igfbp3 Il16 Il18 Il2rg Inpp5b Inpp5d Inpp5f Irf1 Irf5 Itgb1 Itgb2 Ivns1abp Jchain Kdelr2 Pnp Lamp2 Lbr Lck Ldhal1 LOC100910973 LOC120101643 LOC498277 LOC641523 Lrg1
Ltbp4 Lyz2 Maf Mapre1 Marcks Mfge8 Mgat3 Mgp Mkrn1 Morc3 Mpc1 Mrfap1 Myh9 Ndfip1 Nedd4 Nek7 Cbfb Ninj1 Nnt Notch2 Npm1 Npy Nrep Nudt4 Nup153
Ogt P4hb Pabir1 Pcbp1 Pdia3 Pecr Peli1 Pgam1 Pgk1 Pkib Plac8 Plrg1 Pnrc1 Pnrc2 Pon2 Popdc2 Ppp1cb Ppp1cc Ppp2r1b Prdx1 Psma1 Psma6 Psmd4 Ptcd3 Ptpn11
Ptprc Pttg1ip Pum2 Rab11b Rab27a Rab5if Rack1 Rad23b Ranbp9 Rbm3 Rbm39 Rere Rheb Rhoa Rilpl2 Rnase4 Rnasek Rnf10 Rnf130 Rpia Rpl10 Rpl10a Rpl12 Rpl29 Rpl32
Rpl35a Rps11 Rps19 Rps5 Rps7-ps20 Rps8 Rpsa Rraga Rsad2 RT1-Da Sash3 Sdcbp Sdhd Sec11a Selenof Selenop Selenow Serpinb9 Sh2b1 Sh3bgrl3 Slc25a3 Slc25a36 Slc38a2 Slc40a1 Slc48a1
Slpi Sltm Smim14 Smim7 Snrpel1 Snw1 Snx2 Snx3 Snx5 Son Srgn Srrm2 Srsf11 Srsf5 Ssr2 Stap1 Stard7 Strn4 Sub1 Swi5 Sypl1 Tacr1 Tagln Tagln2 Tcf7
Tcp11l2 Tfrc Timm23 Tmed2 Tpm4 Tpt1 Tram1 Trappc13 Trim5 Trir Tsc22d1 Tspan3 Ttc1 Ttyh3 Tubb5 Txn1 Uba2 Ube2b Ucp2 Uhrf2 Uqcrc2 Uqcrh Usp14 Vcam1 Vdac3
Vegfa Vmp1 Vps51 Vrk3 Ybx1 Ybx3 Zcchc7 Zfp36 Zfp36l1 Zfp638

Down-regulated or lower (290):
Psme4, Triobp, Ppp3ca, Sf3b2, Ppp1r18, Sycn, Psmc2, Ptp4a3, S100a4, Alas2, Nup210, S100a9, Psmg1, Dnpep, Tsc22d4, Nsun2, LOC682217, Zfp219, Tmem38a, Urod, Wipf1, Cbx6, Psmb7, Kifc1, Hbs1l,
Ube2l6, Clk4, Pik3cd, Mybl2, Amigo3, Cenatac, Tcof1, Racgap1, Cope, Cela1, Rps15, Fgf9, Tarbp2, Lime1, Cln6, Samm50, Eif3g, Aif1, Rnpep, Arap1, Guk1, Mvk, Nlgn2, Ncln, Ptprj,
Limd2, Gda, Rps3a, Rassf5, Kmt5a, Prph, Tst, Ddi2, Sumo3, Yrdc, LOC366772, Ubqln4, Hk1, Khk, Polr2i, Mdc1, Bacc1, LOC685020, Mcpt1, Dnase1l3, Itpa, Tmem14c, Csde1, Gnb1, Fip1l1,
Copz1, Tmem134, Ctdsp1, Dync1li2, Tnpo3, Ypel3, Rnf114, Ythdf1, Rapsn, Dusp11, Add3, Sars1, Cib1, Mvd, Gata1, Usp3, Carhsp1, Zdhhc16, Mbd3, Fbxo7, Tle5, Gstp1, Atp13a1, Psmd13, Pfdn1,
Ap2m1, Tubb4b, Clps, Capg, Rpl21, Zbtb7a, Mrpl28, Rps6, Rps17, Ak2, Lamtor1, Cog2, Nudt16l1, Uqcc2, Rbm17, Cavin3, Tcp1, Psmd3, Btg2, Fam98a, Galnt2, Stat2, Rexo2, Nap1l1, Lig1,
Mob2, Acly, Psmb3, Eif5, Kel, Manbal, Hspa8, Cops4, Tmem50a, Puf60, Zc3h10, Lsm5, Isyna1, Nap1l4, Pitpnb, Ppie, Ndufaf8, Gatad2b, Pygo2, Msrb1, Sertad1, Alad, Spc24, Flna, Cdk1,
Pom121, Med25, Pitpnm1, Sert1, Rarres2, Banf1, Rgs12, Tmem223, Cdca8, Dctpp1, Pola2, Naxe, Cabin1, Actl6a, Pop7, Lsp1, C1qa, Xpo7, Psme1, Pmvk, Git2, Tmpo, Cybc1, Ibsp, Cggbp1,
Erp29, Sfpq, Cc2d1b, Psmc4, Tmem256, Nedd8, RGD1563521, Srd5a3, Atp6v1c1, Pts, Cuta, Adam15, Anp32a, Zeb1, Map2k5, Ubl4a, Eif3h, Fcgrt, Gga3, Arhgap21, Rcor1, Rabl6, Rhog, Abcb10, Akr1a1,
Cotl1, Pilrb2l2, Dhrs1, Rps10, Dnajc15, Arl4a, Ndufs7, Rpl6, Eln, Ca2, Cnot9, Ptpn6, Dus1l, Tmem176a, Ndufa5, Cox19, Chd3, RGD1561181, Larp7, Minpp1, Eva1b, Ppp1ca, Syk, Cyb561a3, Utp3,
Clic2, Mmp14, Sparc, Tbc1d2b, Lgals3bp, Cpa1, Prg2, Rela, Gpatch8, Ehd2, Ccdc22, Cdipt, Msl2, Anapc15, Mrps24, ARD1, Cd3d, Odc1, Maml3, Atp5mc3, Dennd4b, Gadd45gip1, Atg101, Dpp7, Ndufb8,
Stk10, Polr1h, Psmb10, Tob2, Tyrobp, Lyl1, Tor1aip1, Fcna, Bcr, ELA2, Ppa1, Stmn1, Dhrs11, Smad5, Vim, Rbm10, Arhgap45, Eif4a1, Haus4, Kcnn4, Mrpl16, Rnf19a, Sdhb, Cenpt, Clpp,
Sdf2l1, Kmt2b, Fancd2, Stat3, Tmcc2, Lat, Sae1, Baz1b, Pla2g1b, Atp6v0b, Eif2s1, Cbll1, Traf3ip3, Rnps1, Timm13
